Organism: Mus musculus
Source: Enrichr library RNAseq Automatic GEO Signatures Mouse
Set type: genes differentially expressed between conditions of a GEO RNA-seq study

Up-regulated or higher (250):
2810039B14Rik, 4930447C04Rik, Adamts8, Adarb1, Adcy2, Alyreffm10, Alyreffm13, Alyreffm14, Alyreffm16, Arfip1, Arhgap8, Arsb, Asxl1, Atf7ip, Atrx, AU022751, Bbc3, Bbs4, BC023829, BC080695, BC100451, Bcar3, Bicdl1, Bltp1, Brwd1,
Btg4, C87977, Capn7, Ccdc171, Ccnd2, Ccndbp1, Ccng2, Ccser1, Cep85, Cers3, Cflar, Chchd2l2, Clasp1, Clec10a, Cnnm3, Cntn1, Cntnap3, Cpa6, Cpeb2, Cpt1a, Cst6, Ctf2, Ctns, Cwc22, Cyp2c55,
Dcdc2c, Dguok, Dhtkd1, Dhx33, Dio3, Dlat, Dlc1, Dll1, Duxbl1, Epas1, Epb41l5, Erbin, Fam186b, Fbxw22, Fndc3a, Frmd4a, Fzd7, Gcfc2, Gins2, Glyat, GM10040, Gm10273, GM10715, GM10717, GM10718,
GM10719, GM10721, GM10722, GM10800, GM10801, GM11168, Gm11189, GM11237, Gm11821, Gm12612, Gm12621, Gm12625, Gm12627, Gm13136, Gm13498, Gm16478, GM17535, Gm18294, Gm18849, Gm20541, Gm20604, Gm21244, GM21293, GM21738, Gm28439,
Gm38356, Gm44578, Gm4526, Gm4971, Gm5117, Gm6264, Gm9245, Gna12, Gnat1, Gnb4, Gpr3, Grk1, Gsto2, H2bc11, Hddc3, Hexd, Hey2, Hmgn5, Cpd, Hsp25-ps1, Idh3a, Iffo2, Ing3, Inpp5e, Intu,
Jakmip2, Kdm5d, Klf10, Krit1, Lrp12, Lrrc4, Lrriq3, Mapkapk2, Meioc, Mfsd6, Mia2, Mid1, Mplkipl1, Msantd5f1, Msl3, Mtcl1, Mtmr4, Myh10, Myh6, Myo3a, Ndrg1, Nlrp4f, Notch2, Nup62cl, Obi1,
Obox2, Obox3-ps6, Or10ad1c, Or2q1, Or51ab3, Or6b1, Orc3, Papss1, Pcdh7, Pde6a, Pgk1, Pipox, Plagl1, Pmaip1, Pnma5, Polr1h, Pou2f2, Ppwd1, Pramel31, Prkcq, Prl8a1, Psd3, Psg16, Purg, Rc3h1,
Rell1, Ric1, Rnf139, Rnf145, Rpia, Rpl15-ps2, Rpl19-ps11, Rrbp1, Rxylt1, Sack1f, Sbf2, Secisbp2l, Sema4d, Sgpp2, Sh3bp2, Skap2, Slc12a9, Slc22a5, Slc25a20, Slc39a13, Slc6a20a, Slk, Sobp, Spart, Styx,
Suco, Sycp1, Tacr3, Tbc1d1, Tbl1x, Tcf12, Tcf7, Tchh, Tchp, Tcstv2b, Tdpoz1, Tdpoz3, Tet3, Tmc5, Tmem107, Tmem215, Tmem72, Tnfrsf22, Trim36, Trim61, Tsc22d1, Tspan14, Tuba1c, Tuba8, Txndc5,
Ubb-ps, Ube2q2l, Uhrf1, Unc50, Usp17ld, Usp21, Usp6nl, Vezf1, Vldlr, Wdr74, Yju2, Ythdc2, Zbtb21, Zcchc10, Zcchc8, Zfp277, Zfp318, Zfp352, Zic3, Zmat2, Zscan29, Zscan4a, Zscan4e, Zscan4f, Zswim1

Down-regulated or lower (250):
Ablim1, AC132444.1, Acsl4, Adap2, Akap1, Alppl2, Anln, Apoe, Arl8b, Atg2b, Atg3, Atp10d, Atxn2, AU018091, Aurkb, B020017C02Rik, Bach1, Bcap31, Bclaf1, Bop1, Brf2, C130074G19Rik, CAAA01093181.2, Cad, Cand1,
Cars2, Castor1, Ccdc117, Ccdc7b, Cd84, Cdh2, Cdk2ap1rt, Cebpa, Celf1, Celsr3, Chaf1a, Clpx, Dnaja1, Dnttip2, Dusp16, Echdc1, Eif3a, Eif4e, Eif4g2, Eif5, Eloc, Elovl6, Enah, Etnk1, Exoc3l2,
Fancm, Fbxo15, Fmc1, G430049J08Rik, Gadd45b, Gcsh, Glyr1, Gm10051, Gm10401, Gm12191, Gm12623, Gm13328, Gm13835, Gm16503, Gm2223, Gm26992, Gm28043, Gm28051, Gm4852, Gm5537, Gm6055, Gm9843, Gorasp1, Gpd1l, Gpd2,
Gpr137b, Gpr161, Hace1, Hdac1-ps, Hdgf, Hdgfl2, Hipk1, Hnrnpa2b1, Hnrnpab, Hnrnpu, Hps6, Hsp90ab1, Hspa8, Ifrd1, Igf2r, Impdh1, Impdh2-ps, Ipo5, Ipo7, Irf2bpl, Irgq, Isg20l2, Jmy, Kcnk5, Kdm3b,
Kdm5b, Klhl21, Kpna2rt, Kpnb1, Larp1, Lemd3, Macf1, Marveld1, Mat2a, Mbtps1, Mcph1, Metap1, Mettl13, Mgarp, Mob1a, Morc2a, Mybbp1a, Naxe, Neto2, Nipal1, Nit1, Npc2, Npm1, Nucks1, Nudt4,
Nudt9, Nwd2, Nxf1, Nyap1, Odc1, Oga, Oog1, Parp1, Pcyt2, Pdf, Pfkl, Phgdh, Pik3c3, Pik3cb, Plekhf2, Plekhm2, Plk1, Pmpcb, Polr1a, Rpa2, Polr2b, Polr3a, Polr3g, Pou6f1, Ppm1g,
Ppp1cc, Ppp4r3a, Prcc, Prkcd, Prpf8, Psat1, Psmd2, Ptma, Rab40c, Rangap1, Rbm47, Rbsn, Retreg3, Rpl14-ps1, Rpl22, Rpl7l1, Rps18-ps6, Rps27a, Rps6-ps4, Rrm2, Rrp15, Rtn4, Rundc1, Sbds, Sbno1,
Sgk1, Sgpp1, Slc12a2, Slc17a9, Slc5a3, Slc5a6, Slc6a8, Smad7, Smarca5-ps, Smg5, Smg7, Smg8, Smpd1, Snap23, Snrpn, Snx1, Socs3, Socs7, Sord, Sprtn, Srl, Srsf1, Stk38l, Sumo2, Supt5,
Supt6, Surf6, Susd6, Taf5l, Tcea1-ps1, Thrap3, Timcc-ps1, Timm23, Tle4, Tmem150c, Tmem191, Tmem229b, Tmem87a, Tmppe, Tnpo3, Tomm22, Top2a, Tor1b, Tprn, Tpx2, Trappc6b, Trim6, Trim71, Trim72, Trip13,
Trmt61a, Tsc22d4, Tsr1, Tyro3, Ubxn4, Usp33, Utp6, Vhl, Vkorc1l1, Vmn1r-ps32, Wdr43, Wsb1, Xpo1, Ypel2, Ywhah, Zbed6, Zdhhc7, Zfand2a, Zfp219, Zfp335, Zfp850, Zfp97, Zmiz1, Znrf3, Zzz3

Gene list: Transfer Directly Multiple Repressive GSE87872 2
Study: GSE87872
